28d VA
Rattus norvegicus, Enrichr library TG GATES 2020

Set type: genes differentially expressed in rat or human cells and tissues after a compound
Resource: https://toxico.nibiohn.go.jp/english/

Genes (1224):
2810025M15Rikl, 6430548M08Rikl, A2ml1, Aass, Abat, Abca8a, Abcb1a, Abcc2, Abcc3, Abcc6, Abcc8, Abcd1, Abcg5, Abhd1, Abhd2, Abhd5, Abhd6, Abi3bp, Ablim1, Ablim3, Abtb3, Acaa2, Acadm, Acadsb, Acer2,
Ackr3, Acly, Acmsd, Acot9, Acsf2, Acsl1, Acsm2, Acsm3, Acvr1c, Acyp2, Adam6, Adamtsl2, Adamtsl4, Adarb1, Adgrf5, Adgrg2, Adgrl1, Adgrl2, Adh7, Adipor2, Aebp2, Afg2a, Afm, Afp, Agfg1,
Ago1, Ago2, Agtr1a, Ahsg, Aig1, Ak4, Ak6, Akap12, Akap13, Akap8l, Akr1b7, Akr1c1, Akr1c12, Akr1c3, Akr1c8, Akr7a3, AKR7A5, Alad, Aldh1b1, Aldh1l2, Aldh3a2, Aldh5a1, Aldoa, Alg14, Alpl,
Amacr, Ampd2, Anapc16, Angptl3, Angptl4, Angptl6, Ankh, Ankrd27, Ankrd28, Ankrd46, Anks4b, Ano7, Antxr2, Anxa11, Anxa7, Aopep, Apmap, Apoa4, Apoa5, Apobec1, Apoc2, Apon, App, Aprt, Aqp11,
Aqp7, Aqp8, Aqp9, Arfip2, Por, Arhgap24, Arhgap42, Arid1b, Arid5b, Arl11, Arl6, Arl6ip1, Armc10, Arpc1b, Arpp19, Arrdc3, Arrdc4, Arsa, Arsb, Arsk, Asah1, Asns, Aspdh, Asph, Asxl1, Atf5,
Atf6, Atg2a, Atox1, Atp11c, Atp1a1, Atp1b1, Atp2b1, Atp5if1, Atp6v0e2, Atp6v1h, Atp8b1, Atp8b4, Atrn, Atxn7l1, Avpi1, Awat1, Baat, Bag4, Bbox1, Bcap29, Bcl10, Bcl2l1, Bcl2l11, Bcl3, Bcl9l,
Bdh1, Bdh2, Bdp1, Bex3, Bfar, Bicd2, Bicra, Bkgd, Bmf, Bmp4, Bmp8a, Bphl, Btbd6, Btg2, Bud23, C10h17orf58, C11h21orf91, C1qb, C1qc, C1rl, C1S1, C2cd2, C4bpb, C5ar1, C8g,
C8h11orf65, C8h11orf71, Ca14, Ca2, Ca3, Cacna1f, Cadm1, Cald1, Camsap2, Capg, Card10, Castor2, Cav2, Cblb, Cby1, Ccdc86, Ccl21, Ccl26, Ccl5, Ccnd1, Ccng1, Ccnl2, Cct8, Cd163, Cd1d1,
Cd300a, Cd320, Cd38, Cd48, Cd53, Cd63, Cd68, Cd93, Cdadc1, Cdc50b, Cdc73, Cdh2, Cdip1, Cds1, Ceacam1, Cebpd, Cela1, Cenpv, Cers6, Ces1c, Ces1d, Cfap36, Cfl2, Cgn, Chac2,
Chd1l, Chd7, Chek1, Chka, Chmp4c, Chn2, Chsy1, Cib2, Cipc, Clcn5, Cldn10, Clec10a, Clec1b, Clec7a, Clic4, Cln5, Cmtm3, Cmtm6, Cndp2, Cnpy3, Col18a1, Col1a1, Col1a2, Cops9, Cotl1,
Cox17, Cpe, Cpne8, Cpq, Cpt2, Crbn, Crcp, Crebrf, Crebzf, Crhq1, Crim1, Crybg2, Csnk2a2, Csrnp1, Ctr9, Ctsc, Ctsd, Ctsl, Ctss, Cttnbp2nl, Cux2, Cxcl1, Cxcl12, Cxcl14, Cxcl9,
Cxcr4, Cyb561, Cyba, Cyfip2, Cyp20a1, Cyp26a1, Cyp26b1, Cyp2a2, Cyp2c22, Cyp2d4, Cyp2f4, Cyp2t1, Cyp3a18, Cyp3a2, Cyp3a9, Cyp4a1, Cyp4a8, Cyp4f1, Cyp4f6, Cyp8b1, Dab1, Dact2, Dbi, Dbt, Dcakd,
Dcn, Dcph1, Ddc, Ddhd2, Ddit4, Ddx17, Ddx5, Ddx52, Decr1, Decr2, Dennd2a, Dennd5a, Depdc7, Dgka, Dgkd, Dgkq, Dhrs13, Dio3, Dnaaf9, Dnmbp, Dpm1, Dpp4, Dpt, Dpyd, Dpys,
Dsc2, DSG1A, Dstl1, Dtymk, Dusp6, Ebpl, Ech1, Eci3, Ecm1, Ecscr, Edil3, Eef1b2, Efna5, Egr1, Ehd3, Ehd4, Lbp, Eif1-ps3, Eif2a, Eif2s3, Eif3g, Eif3m, Eif4b, Elapor1, Elf1,
Ell2, Elovl5, Emc1, Enc1, Enpp1, Enpp2, Enpp3, Enpp4, Entpd5, Eola1, Epha3, Epm2aip1, Eppin, Eprs1, Erg28, Eri2, Ero1b, Erp44, Esf1, Esm1, Etf1, Etfdh, Etnk1, Ets2, Exoc6,
Fabp1, Fabp12, Fabp7, Fads1, Fads2, Fads3, Fahd1, Fahd2a, Fam149a, FAM149B, Fam220a, Fam222a, Fam76a, Fancc, Fat1, Fbrsl1, Fbxl3, Fbxo30, Fbxo5, Fbxo9, Fdxr, Fech, Fermt3, Fez2, Fga,
Fgd5, Fggy, Fgl1, Fgl2, Fh, Fitm2, Fkbp4, Fkbp5, Flad1, Flii, Flrt3, Flvcr2, Fmnl2, Fmo3, Fmo5, Fndc3b, Fndc4, Fnip1, Focad, Folr2, Foxh1, Foxn2, Fundc2, Fxr1, Fxyd2,
Fxyd5, Fxyd6, Fzr1, G0s2, G3bp2, Gadd45a, Gadd45b, Galk1, Galm, Galnt1, Gamt, Gas6, Gatd3a, Gbe1, Gckr, Gclc, Gclm, Gcnt2, Gga2, Ggct, Ggt5, Ggta1, Ghrl, Gimap5, Ginm1,
Gipc3, Gja4, Gjb1, Glcci1, Gldc, Glrx, Glt1d1, Glyat, Glyatl2, Glyctk, GM20498, Gmcl1, Gmpr2, Gmps, Gnmt, Gnpnat1, Golm1, Got1, Got2, Gpd1l, Gpkow, Gpnmb, Gpr108, Gpr146, Gpx2,
Gria3, Grk5, Grk6, Grn, Gse1, Gstm1, Gstm2, Gstm7, Gstp1, Gstp3, Gstt1, Gstt2, Gtf2b, Gtf2i, Gtpbp4, Gucy1a1, Gucy1b1, Gucy1b2, Gucy2c, Gulo, H2al2l, H6pd, Hacd2, Hacl1, Hao1,
Hao2, Hapstr1, Hcst, Hdac1, Hdac11, Hdac2, Hdhd3, Heg1, Herc3, Herc4, Herc6, Hes6, Hexb, Hgfac, Hipk3, Hivep2, Hmgcs2, Hmox1, Hnrnpa2b1, Hprt1, Hps3, Hs2st1, Hsd11b2, Hsd17b10, Hsd17b13,
Hsd17b2, Hspb1, Htra1, Hyi, Hykk, Ibtk, Icam1, Id1, Id3, Id4, Idh1, Idnk, Ier3, Ifgga2l1, Ifi27l2a, Ifitm1, Ifitm2, Ifitm3, Ifnar2, Igdcc3, Igf2bp3, Igfals, Igfbp1, Igfbp2, Igfbp3,
Igfbp4, Igfbp7, Igsf5, Ikbkb, Il1r1, Il1r2, Il1rap, Il1rn, Il33, Il6r, Il6st, Il7, Immt, Impa2, Impdh2, INF2Q, Inhba, Inhbb, Inhbe, Inmt, Inpp5f, Inpp5k, Insig2, Irak3, Irf6,
Irs2, Irs3, Isoc2b, Itga6, Itgb1, Itpr1, Ivns1abp, Jak3, Jam2, Junb, Kank1, Kat2b, Kat6b, Kcnj8, Kctd2, Khk, Kiaa1671, Kif16b, Klf10, Klf15, Klf6, Klf9, Klhl24, Klhl7, Kng2,
Krt18, Krt87, Ktn1, Kyat1, Kynu, Lactb2, Large1, Larp4b, Lclat1, Lcn2, Ldaf1, Ldha, Ldhd, Lect2, Lgals3, Lgals9, Lgmn, Lhpp, LILRA3, Limk2, Lipc, Lmcd1, LOC100911946, LOC100912031, LOC100912151,
LOC100912602, LOC102547184, LOC102549203, LOC102550606, LOC102550824, LOC102554026, LOC501038, Lonp2, Lox, Lpcat1, Lpl, Lrat, Lrp11, Lrp5, Lrrc28, Lrtm2, Lsm8, Ltbp4, Ltc4s, Ly6e, Lynx1, Lysmd4, Lyst, Lyve1, Mab21l3,
Macf1, Macrod2, Magix, Maob, Map3k8, Map7d1, Mapk8ip1, Mapre2, Mat1a, Mbnl2, Mcee, Mcl1, Med13l, Meis2, Mertk, Mettl23, MFSD14A, Mgat4b, Mgll, Mgst3, Mid1ip1, Midn, Mif, Mix23, Mllt1,
Mllt6, Mlxipl, Mmd2, Mmgt1, Mmp14, Mmp9, Mpdz, Mphosph6, Mphosph8, Mppe1, Mpst, Mreg, Mro, Mrpl14, Mrpl18, Mrps33, Msh3, Mt2, Mtap, Mtmr11, Mtmr12, Mtpn, Mturn, Mup4l1, MUP8,
Mvp, Myd88, Dtnb, Myl9, Mylip, Myo1b, Myo1d, Myo7b, Myof, Naca, Nadk2, Nampt, Nap1l1, Napsa, Narf, Nat8, Nceh1, Ndc1, Ndufc1, Ndufs8, Nectin2, Nfe2l2, Nfib, Nfil3, Nfkbiz,
Nherf2, Nhsl3, Nim1k, Nip7, Nipal2, Nipsnap3b, Nnmt, Nnt, Noc2l, Nopchap1, Nos1ap, Nox4, Npas2, Npdc1, Nr1d1, Nr1d2, Nr1h3, Nr2f2, Nr4a1, Nras, Nrep, Nrg1, Nsdhl, Nt5c3a, Ntpcr,
Nucb2, Nucleolin, NUDT10, Nudt12, Nudt21, Nudt4, Nufip1, Nupr1, Nus1, Nxpe2, Nxt1, Nxt2, Oaf, Oasl2, Obp3, Olfml1, Olr59, Orm1, Otc, Otulinl, P2ry14, P2ry2, Pabir1, Pabpc1l2a, Pabpc4,
Pabpn1, Pak1ip1, Palm2akap2, Palmd, Pals2, Papss1, Paqr7, Paqr9, Parm1, Pcgf5, Pcolce, Pdcd2l, Pde2a, Pdlim1, Pdrg1, Pdxkl1, Pecam1, Pecr, Pemt, Per1, Pet100, Pex11a, Pf4, Pfdn4, Pgm1,
Pgrmc2, Phaf1, Phc2, Phkb, Phldb2, Phtf1, Pi4k2a, Pigp, Pigt, Pim3, Pkdcc, Pkib, Pklr, Pla1a, Pla2g15, Plaat3, Plau, Plce1, Plcxd2, Pld3, Plec, Plekhf1, Plin2, Pls1, Plscr1,
Plxnb1, Pm20d2, Pmepa1, Pmm1, Pnpla3, Pnrc2, Pofut2, Polr1c, Polr1d, Polr1e, Polr1f, Pomgnt1, Pon1, Pon3, Poteml2, Pou3f1, Ppa2, Ppdpf, Ppfibp2, Ppia, Ppl, Ppox, Ppp1r14a, Ppp1r15a, Ppp2r1b,
Ppp3ca, Pptc7, Pradc1, Praf2, Prcd, Prdx4, Prickle1, Prkaa1, Prkaca, Prkar1a, Prkar2a, Prkca, Prkce, Prkch, Prkcz, Prkd3, Prkx, Prlr, Prmt2ip, Prpf38a, Prrc2a, PRSS43, Ptbp1, Ptdss2, Ptger3,
Ptgr1, Ptp4a3, Ptpn1, Ptpn2, Ptpn3, Ptprb, Ptprd, Ptprf, Pxdc1, Pxylp1, Pygl, Qprt, Qsox1, R3hdm2, Rab11fip5, Rab17, Rab40b, Ralb, Ralgps2, Ramp2, Ranbp10, Rapgef5, Rarb, Rarg, Rbbp8,
Rbfa, Rbfox1, Rbm27, Rbm47, Rbm5, Rbms1, Rbmxl1, Rbpms, Rcan2, Rcbtb2, Rcn1, Rdh5, Rdx, Reln, Retreg1, Retsat, Rgp1, Rgs12, Rgs16, Rgs4, Rhobtb3, Rilpl2, Riok1, Riox1, Ripk2,
Rmdn2, Rnaseh2c, Rnd2, Rnf139, Rnf141, Rnf144b, Rnf41, Rnpepl1, Rpa1, Rpap2, Rpia, RPL31-PS25, RPS3A1, Rps6ka3, Rragc, Rras, Rras2, Rsrp1, Rtn4, Rtn4ip1, Rtn4rl1, Rtp3, S100a10, S100a8, S100a9,
S1pr1, S1pr3, Samd4b, Sardh, Sarm1, Sbk1, Sbno2, Scly, Scn1b, Scrn1, Scrn2, Sdad1, Sdc4, Sdcbp, Sectm1b, Sema6a, Sema6b, Serf1, Serpina3m, Serpina3n, Serpina4, Serpina6, Serpinb1a, Serpine2, Serpinf1,
Serping1, Sesn1, Sestd1, Sfpq, Sh2b2, Sh3bgrl, Sh3bp4, Sh3gl3, Shmt2, Siah1, Sik1, Sik2, Sik3, Simc1, Sirpa, Skap2, Slain2, Slc12a4, Slc13a3, Slc13a4, Slc15a4, Slc16a10, Slc16a13, Slc16a7, Slc17a1,
Slc17a3, Slc19a2, Slc22a1, Slc22a23, Slc22a8, Slc23a2, Slc25a17, Slc25a24, Slc26a1, Slc26a8, Slc27a5, Slc29a1, Slc30a10, Slc34a2, Slc35b2, Slc35b4, Slc35d2, Slc38a2, Slc39a14, Slc39a4, Slc39a8, Slc3a2, Slc41a1, Slc44a1, Slc46a1,
Slc4a4, Slc60a2a, Slc61a1, Slc7a1, Slc7a5, Slc7a7, Slc8a1, Slc9b2, Slco1a1, Slco1a4, Smagp, Smarca5, Smim11, Smim24, Smlr1, Smoc1, Smyd2, Snap29, Snapc2, Snapc3, Snrpe, Snrpf, Snx24, Socs3, Socs5,
Sod2, Sord, Sorl1, Sox4, Spa17, Spata19, Sphk2, Spink1, Spon2, Spry1, Spryd7, Spsb4, Sqle, Srgn, Sri, Ssx2ip, St3gal6, St6galnac4, St8sia1, Stac3, Stap2, Stard5, Stat3, Stau2, Stbd1,
Steap3, Stk10, Stk17b, Stom, Stx2, Sult1c2a, Sult1e1, Dst, Syne2, Syngr1, Synpo, Tagln2, Tbc1d1, Tbc1d15, Tbl1x, Tbl1xr1, Tbxas1, Tcaim, Tcea3, Tcf7l2, Tent4a, Tent5a, Tfcp2, Tfdp2, Tfr2,
Tgfbi, Tgm1, Tgm2, Thbd, Thoc5, Timm10, Timp2, Tinf2, Tiparp, Tlcd4, Tle2, Tmcc3, Tmed3, Tmem123, Tmem176a, Tmem176b, Tmem184c, Tmem252, Tmem263, Tmem37, Tmem38b, Tmem79, Tmem87a, Tmem98, Tmlhe,
Tmt1b, Tnfaip3, Tnfaip8l1, Tnfaip8l2, Tnfrsf1a, Tnfrsf9, Tnfsf13, Tnip2, Tob2, Tom1l1, Tom1l2, Tom1l3, Tomm20, Tomm70, Tor3a, Tp53i13, Tp53inp2, Tpd52, Tppp, Trim14, Trim2, Trim24, Trim26, Trim3, Trim47,
Trmt61a, Tsc22d1, Tspan31, Tspyl4, Tstd1, Ttc13, Ttr, Tuba4a, Tubb2a, Tubb6, Tufm, Tusc3, U2af1, Ubash3a, Ube2b, Ube2g2, Ube2v2, Ubl4a, Ubxn2a, Ugcg, Ugdh, Ugp2, Ugt2b1, Upp1, Uqcc6,
Usp36, Usp38, Usp43, Utp15, Utp25, Utp4, Vamp4, Vamp7, Vcl, Veph1, Vim, Vipr1, Vkorc1, Vwa1, Wasl, Wdpcp, Wdr43, Wfdc21, Whr1, Wsb1, Wwc2, Wwtr1, Xiap, Xk, Xylt2,
Yeats4, Yipf1, Zbtb39, Zc3h12a, Zc3h15, Zdhhc13, Zdhhc2, Zdhhc23, Zdhhc6, Zfand2a, Zfp180, Zfp36l2, Zfp385a, Zfp496, Zfp618, Zfp639, Zfp664, ZFP750, Zmiz2, Znrf1, Znrf2, Zpr1, Zwint
